Organism: Homo sapiens
Source: Harmonizome dataset PerturbAtlas Signatures of Differentially Expressed Genes for Gene Perturbations
Set type: gene perturbation
Association: gene-gene perturbation associations by differential expression of gene A following perturbation of gene B
Measurement: gene expression by RNA-seq

Increased expression (100):
- EIF2S3 (eukaryotic translation initiation factor 2 subunit gamma)
- TOB1 (transducer of ERBB2, 1)
- SLC30A7 (solute carrier family 30 member 7)
- EIF5B (eukaryotic translation initiation factor 5B)
- CDC42 (cell division cycle 42)
- MARCHF6 (membrane associated ring-CH-type finger 6)
- COLGALT1 (collagen beta(1-O)galactosyltransferase 1)
- SBNO1 (strawberry notch homolog 1)
- NF2 (NF2, moesin-ezrin-radixin like (MERLIN) tumor suppressor)
- BICC1 (BicC family RNA binding protein 1)
- TTC39C (tetratricopeptide repeat domain 39C)
- SEMA5A (semaphorin 5A)
- TACC1 (transforming acidic coiled-coil containing protein 1)
- TLK1 (tousled like kinase 1)
- CACUL1 (CDK2 associated cullin domain 1)
- NABP1 (nucleic acid binding protein 1)
- SET (SET nuclear proto-oncogene)
- MYLK (myosin light chain kinase)
- GOLIM4 (golgi integral membrane protein 4)
- DPYSL2 (dihydropyrimidinase like 2)
- NEMF (nuclear export mediator factor)
- NUDT19 (nudix hydrolase 19)
- MDM2 (MDM2 proto-oncogene)
- ARRDC3 (arrestin domain containing 3)
- RTN4 (reticulon 4)
- TMTC3 (transmembrane O-mannosyltransferase targeting cadherins 3)
- PABPC1 (poly(A) binding protein cytoplasmic 1)
- SASH1 (SAM and SH3 domain containing 1)
- PPP1CB (protein phosphatase 1 catalytic subunit beta)
- TOR1AIP2 (torsin 1A interacting protein 2)
- STRN3 (striatin 3)
- RAB31 (RAB31, member RAS oncogene family)
- RAB3B (RAB3B, member RAS oncogene family)
- APOBEC3C (apolipoprotein B mRNA editing enzyme catalytic subunit 3C)
- ZC3HAV1 (zinc finger CCCH-type containing, antiviral 1)
- FKBP9 (FKBP prolyl isomerase 9)
- RPL17 (ribosomal protein L17)
- PRKCA (protein kinase C alpha)
- S1PR2 (sphingosine-1-phosphate receptor 2)
- MTDH (metadherin)
- TNRC6B (trinucleotide repeat containing adaptor 6B)
- C6orf62 (chromosome 6 open reading frame 62)
- GOLGA3 (golgin A3)
- SRSF6 (serine and arginine rich splicing factor 6)
- DNAJC3 (DnaJ heat shock protein family (Hsp40) member C3)
- TXLNA (taxilin alpha)
- GNAI2 (G protein subunit alpha i2)
- RHOBTB3 (Rho related BTB domain containing 3)
- ARF6 (ARF GTPase 6)
- CAVIN1 (caveolae associated protein 1)
- PHACTR2 (phosphatase and actin regulator 2)
- MAP3K20 (mitogen-activated protein kinase kinase kinase 20)
- SFRP1 (secreted frizzled related protein 1)
- MAPK1IP1L (mitogen-activated protein kinase 1 interacting protein 1 like)
- VPS53 (VPS53 subunit of GARP complex)
- ANP32E (acidic nuclear phosphoprotein 32 family member E)
- GLG1 (golgi glycoprotein 1)
- KIF3B (kinesin family member 3B)
- SGPL1 (sphingosine-1-phosphate lyase 1)
- CBX6 (chromobox 6)
- MIDEAS (mitotic deacetylase associated SANT domain protein)
- BROX (BRO1 domain and CAAX motif containing)
- YWHAB (tyrosine 3-monooxygenase/tryptophan 5-monooxygenase activation protein beta)
- TSPYL1 (TSPY like 1)
- PTPN14 (protein tyrosine phosphatase non-receptor type 14)
- SH3KBP1 (SH3 domain containing kinase binding protein 1)
- PPP3CA (protein phosphatase 3 catalytic subunit alpha)
- MAP1B (microtubule associated protein 1B)
- ADAM19 (ADAM metallopeptidase domain 19)
- MEIS1 (Meis homeobox 1)
- KCTD10 (potassium channel tetramerization domain containing 10)
- CHP1 (calcineurin like EF-hand protein 1)
- SKIL (SKI like proto-oncogene)
- TMEM33 (transmembrane protein 33)
- NIPAL3 (NIPA like domain containing 3)
- EPRS1 (glutamyl-prolyl-tRNA synthetase 1)
- NELL1 (neural EGFL like 1)
- GPRC5A (G protein-coupled receptor class C group 5 member A)
- CAMK2N1 (calcium/calmodulin dependent protein kinase II inhibitor 1)
- PPP6R3 (protein phosphatase 6 regulatory subunit 3)
- PXDN (peroxidasin)
- NPEPPS (aminopeptidase puromycin sensitive)
- WNT5A (Wnt family member 5A)
- DDAH1 (dimethylarginine dimethylaminohydrolase 1)
- NLRP6 (NLR family pyrin domain containing 6)
- CNOT9 (CCR4-NOT transcription complex subunit 9)
- CCNI (cyclin I)
- REEP3 (receptor accessory protein 3)
- PAFAH1B2 (platelet activating factor acetylhydrolase 1b catalytic subunit 2)
- ADNP (activity dependent neuroprotector homeobox)
- ASAP1 (ArfGAP with SH3 domain, ankyrin repeat and PH domain 1)
- MARCKS (myristoylated alanine rich protein kinase C substrate)
- AXL (AXL receptor tyrosine kinase)
- KPNA6 (karyopherin subunit alpha 6)
- SEC22B (SEC22 homolog B, vesicle trafficking protein)
- PIP4K2A (phosphatidylinositol-5-phosphate 4-kinase type 2 alpha)
- BAG4 (BAG cochaperone 4)
- TIMP3 (TIMP metallopeptidase inhibitor 3)
- FADS1 (fatty acid desaturase 1)
- CTTN (cortactin)

Decreased expression (100):
- UQCC5 (ubiquinol-cytochrome c reductase complex assembly factor 5)
- FASTKD4 (FASTK mitochondrial RNA regulator 4)
- MTLN (mitoregulin)
- GSTM4 (glutathione S-transferase mu 4)
- TM4SF1 (transmembrane 4 L six family member 1)
- CYB561D2 (cytochrome b561 family member D2)
- PRPF31 (pre-mRNA processing factor 31)
- MED20 (mediator complex subunit 20)
- YAE1 (YAE1 maturation factor of ABCE1)
- PDE6D (phosphodiesterase 6D)
- GOLGA7 (golgin A7)
- NUDT1 (nudix hydrolase 1)
- PSENEN (presenilin enhancer, gamma-secretase subunit)
- NPRL2 (NPR2 like, GATOR1 complex subunit)
- TMEM216 (transmembrane protein 216)
- TMEM218 (transmembrane protein 218)
- CHCHD1 (coiled-coil-helix-coiled-coil-helix domain containing 1)
- IGF2BP3 (insulin like growth factor 2 mRNA binding protein 3)
- WDR54 (WD repeat domain 54)
- ASCC1 (activating signal cointegrator 1 complex subunit 1)
- TGFBRAP1 (transforming growth factor beta receptor associated protein 1)
- SNRNP25 (small nuclear ribonucleoprotein U11/U12 subunit 25)
- NT5C2 (5'-nucleotidase, cytosolic II)
- FBXO8 (F-box protein 8)
- SNRPN (small nuclear ribonucleoprotein polypeptide N)
- ACOT2 (acyl-CoA thioesterase 2)
- NARS2 (asparaginyl-tRNA synthetase 2, mitochondrial)
- BRMS1 (BRMS1 transcriptional repressor and anoikis regulator)
- RFXANK (regulatory factor X associated ankyrin containing protein)
- STON1 (stonin 1)
- POP5 (POP5 ribonuclease P/MRP subunit)
- PCCA (propionyl-CoA carboxylase subunit alpha)
- AIMP2 (aminoacyl tRNA synthetase complex interacting multifunctional protein 2)
- SLC61A1 (solute carrier family 61 member 1)
- DGCR6L (DiGeorge syndrome critical region gene 6 like)
- STX18 (syntaxin 18)
- GNPDA2 (glucosamine-6-phosphate deaminase 2)
- RNF25 (ring finger protein 25)
- SSNA1 (SS nuclear autoantigen 1)
- RRAGB (Ras related GTP binding B)
- DYNC2I2 (dynein 2 intermediate chain 2)
- ABITRAM (actin binding transcription modulator)
- TFPT (TCF3 fusion partner)
- FIG4 (FIG4 phosphoinositide 5-phosphatase)
- SERTAD3 (SERTA domain containing 3)
- BBS9 (Bardet-Biedl syndrome 9)
- MRPL4 (mitochondrial ribosomal protein L4)
- LACTB2 (lactamase beta 2)
- CDK5 (cyclin dependent kinase 5)
- FLAD1 (flavin adenine dinucleotide synthetase 1)
- AAAS (aladin WD repeat nucleoporin)
- NIF3L1 (NGG1 interacting factor 3 like 1)
- B9D1 (B9 domain containing 1)
- DPM3 (dolichyl-phosphate mannosyltransferase subunit 3, regulatory)
- PRAF2 (PRA1 domain family member 2)
- POLR3K (RNA polymerase III subunit K)
- SLC52A1 (solute carrier family 52 member 1)
- AAMDC (adipogenesis associated Mth938 domain containing)
- ZFAND2A (zinc finger AN1-type containing 2A)
- TMEM101 (transmembrane protein 101)
- PYCARD (PYD and CARD domain containing)
- TMEM134 (transmembrane protein 134)
- GPKOW (G-patch domain and KOW motifs)
- ALKBH7 (alkB homolog 7, RNA demethylase)
- ST7 (suppression of tumorigenicity 7)
- HAGH (hydroxyacylglutathione hydrolase)
- ZNRD2 (zinc ribbon domain containing 2)
- QPCT (glutaminyl-peptide cyclotransferase)
- DCXR (dicarbonyl and L-xylulose reductase)
- CHCHD5 (coiled-coil-helix-coiled-coil-helix domain containing 5)
- CRADD (CARD and death domain containing adaptor protein)
- ETFRF1 (electron transfer flavoprotein regulatory factor 1)
- TAPBPL (TAP binding protein like)
- MAD2L2 (mitotic arrest deficient 2 like 2)
- MRPL48 (mitochondrial ribosomal protein L48)
- NDUFA13 (NADH:ubiquinone oxidoreductase subunit A13)
- DHRS1 (dehydrogenase/reductase 1)
- TXNDC12 (thioredoxin domain containing 12)
- CARD19 (caspase recruitment domain family member 19)
- MPP1 (MAGUK p55 scaffold protein 1)
- ATG101 (autophagy related 101)
- PMVK (phosphomevalonate kinase)
- H2BC21 (H2B clustered histone 21)
- COQ9 (coenzyme Q9)
- MGMT (O-6-methylguanine-DNA methyltransferase)
- RNF5 (ring finger protein 5)
- ACAD9 (acyl-CoA dehydrogenase family member 9)
- ACAD8 (acyl-CoA dehydrogenase family member 8)
- SLC25A26 (solute carrier family 25 member 26)
- SEC22A (SEC22 homolog A, vesicle trafficking protein)
- DHRS7B (dehydrogenase/reductase 7B)
- EXOSC4 (exosome component 4)
- PAFAH1B3 (platelet activating factor acetylhydrolase 1b catalytic subunit 3)
- BLVRB (biliverdin reductase B)
- CCDC28B (coiled-coil domain containing 28B)
- ANXA3 (annexin A3)
- NMRK1 (nicotinamide riboside kinase 1)
- CSTF2 (cleavage stimulation factor subunit 2)
- LAS1L (LAS1 like ribosome biogenesis factor)
- DCP1B (decapping mRNA 1B)

Set: Perturb_6015_KD_FYTTD1_SRP271175
KD perturbation targeting FYTTD1 in fibroblasts BJ cell line (Study accession: SRP271175) (PerturbAtlas)
